Organism: Homo sapiens
Source: Enrichr library Drug Perturbations from GEO
Set type: genes differentially expressed after treatment with a drug or compound
Resource: http://www.ncbi.nlm.nih.gov/geo/

Up-regulated or higher (233):
ABCB1, ABCB4, ACTB, ACTG1, ACTN1, ADAMTS1, AHCY, ALCAM, AMIGO2, ANXA4, ANXA6, ANXA8, AP2S1, APP, ARF4, ATP5F1E, ATP6V0D1, AXL, B2M, BABAM2, BTF3, C12orf57, C19orf33, CAPG, CAPNS1,
CAV1, CAVIN1, CCN1, CCNG1, CD24, CD63, CD70, CD81, CD99, CDA, CDK2AP1, CFL1, CIAO2B, CLIC3, CLTA, CNN2, CNN3, COL1A1, COL1A2, COL5A1, COX6B1, CPNE2, CSRP1, CTSA, CTSB,
CUEDC2, CUTA, DAPK1, DCTN3, EDF1, EDIL3, EEF1D, EEF2, EFEMP1, EGR1, EIF3G, F3, FABP5, FAU, FHL2, FLNA, FLRT3, FN1, FRMD6, FSTL1, FTH1, FTH1P5, FXYD5, GAPDH, GLRX,
GPX1, GPX4, GSTP1, H3P6, HEBP1, HEG1, HLA-A, HLA-B, HLA-C, HLA-G, HSPA1A, HSPA8, HSPB1, HUWE1, IFITM2, IFITM3, IGFBP7, ITM2B, KLHDC8B, KRT18, KRT8, LAMTOR1, LAPTM4A, LDHA, LGALS1,
LOXL1, LTA4H, MARCKSL1, MIF, MLPH, MRPL33, MSN, MT-CO1, MT1F, MT1H, MT1HL1, MT1X, MT2A, MYH9, MYL6, NDUFA11, NDUFA12, NDUFA13, NDUFA3, NDUFAF3, NDUFS5, NFKBIA, NICOL1, NME1-NME2, NMU,
NNMT, NONO, NOP53, NPC2, OAZ1, P4HB, PABPC1, PABPC3, PDGFC, PDP1, PEBP1, PFDN5, PKM, PLIN3, PLP2, POLR2E, POLR2L, PRDX2, PRSS23, PSMB4, PSMB8, PSMD8, PSME1, PSMG2, PTTG1IP,
QARS, RAB31, RABAC1, RHOA, ROMO1, RPL12, RPL13, RPL13A, RPL14, RPL15, RPL17, RPL18AP3, RPL21, RPL28, RPL29, RPL3, RPL30, RPL32, RPL35, RPL36, RPL36A, RPL41, RPL7A, RPL8, RPL9,
RPLP0, RPLP0P6, RPS11, RPS15, RPS16, RPS18, RPS19, RPS20, RPS21, RPS23, RPS26, RPS3, RPS5, RPS6, RPS9, RPSA, RTL8C, S100A16, S100A6, SCAND1, SDCBP, SEC13, SH3BGRL3, SHISA5, SNRPD2,
SNURF, SPANXA1, SPANXB1, SPCS1, SRP14, SRPX, TAGLN, TAGLN2, TCF25, TENM2, TGFB1I1, THBS1, TIMP1, TIMP2, TKT, TMEM258, TMSB10, TMSB4X, TPI1, TPT1, TRIR, TUBA1A, TUBB, TUBB2A, TUBB3,
TUBB4B, UBA52, UQCRC1, UQCRH, VAT1, VCAN, VIM, WDR54

Down-regulated or lower (367):
AARS1, AATF, ACOT13, ADD3, AFG3L2, AKR1B1, AKR1C3, ALDH1A1, ALYREF, ANO6, ANP32B, ANP32E, AP3S1, ARF6, ARL6IP1, ASNS, ATF1, ATF4, ATG101, ATP5F1B, ATP5F1C, ATP5MJ, ATP5PB, BEX3, BIRC2,
BMI1, BOLA2, BOLA3, BUB3, BZW1, C1QBP, C6orf62, CACYBP, CAV2, CBX1, CBX3, CCT2, CCT3, CCT6A, CCT7, CCT8, CD164, CDC123, CHCHD2, CIAO2A, CKS1B, CMC2, CNBP, COL5A2, COPRS,
COXFA4, CRY1, CSNK1A1, CTAG1A, CYB5A, CYCS, CYSTM1, DAW1, DAZAP2, DBI, DCAF6, DCTPP1, DDIT3, DDIT4, DDX21, DDX39B, DEK, DHRS2, DHX15, DKC1, DLD, DNAJA3, DNAJB11, DUT, DYNLT1,
ECHDC1, ECI1, ECI2, EEF1B2, EIF1, EIF2S2, EIF2S3, EIF3A, EIF4A1, EIF4H, EIF5, EIF5A, ENOPH1, EPRS1, ETF1, ETFA, FGF2, FH, FTL, GADD45A, GARS1, GAS5, GDI2, GGCT, GHITM,
GLO1, GMNN, GTF3C6, GTSF1, GULP1, H2AZ1, H3-3B, HACD3, HAT1, HAX1, HDDC2, HDGF, HINT1, HLTF, HMGB1, HMGB2, HMGN1, HMGN2, HMGN3, HNRNPA2B1, HNRNPA3, HNRNPC, HNRNPH1, HNRNPK, HNRNPR,
HSD17B10, HSP90AA1, HSP90AB1, HSPA5, HSPA9, HSPD1, HSPE1, IARS1, ID1, ID3, IER3, IFRD1, IGFBP3, ILF2, IMPA2, INTS13, ITGAE, JPT1, JTB, KANSL2, KIF5B, KLHDC2, KPNA2, KPNB1, KRT10,
KRT80, KRTCAP2, KTN1, LACTB2, LAMTOR5, LARP4, LBR, LDHB, LGALS3BP, LIMA1, LTAP1, MAD2L1, MAPK6, MARS1, MDH2, METTL5, MICOS10, MIEN1, MORF4L1, MRPL18, MRPL3, MRPL32, MRPS10, MRPS33, MT-CO2,
MT-CO3, MT-ND2, MT-ND4, MTHFD1, MTHFD2, MTIF2, MTX2, MXI1, NAA50, NARS1, NBPF10, NBPF11, NBPF14, NBPF15, NDUFAB1, NDUFAF4, NDUFB5, NDUFC1, NDUFV2, NFU1, NGRN, NIBAN1, NIFK, NIPSNAP2, NME1,
NOC3L, NOL11, NOL7, NOP58, NPM1, NQO1, NQO2, NT5C3A, NUCLEOLIN, NUPR1, NXT2, OAT, ODC1, PAICS, PCLAF, PCMT1, PDCD10, PDIA6, PEG10, PFDN2, PFKM, PFN1, PGAM1, PIGP, PIR,
PITPNB, PLAC8, PLS3, PNPT1, POLR2G, POLR2J, PPA1, PPIL1, PPP1R15B, PPP4C, PRDX1, PRDX3, PRDX6, PRPF8, PRSS3, PSAT1, PSG3, PSMA1, PSMA4, PSMB3, PSMB5, PSMB6, PSMC1, PSMC5, PSMC6,
PSMD14, PSMD3, PSMG1, PTGES3, PTP4A2, QNG1, QPRT, RAB34, RAB9A, RACGAP1, RAD21, RAN, RARS1, RBBP7, RFC4, RNF135, RNF145, RNPS1, RPAP3, RPF2, RPL11, RPL26, RPL7L1, RPS14P3, RPS8,
RRM2, RSL24D1, RUMY4, RXYLT1, S100A10, S100A11, S100A2, S100A4, SBDS, SCOC, SEM1, SEPHS2, SERBP1, SERINC1, SHLD2, SHTN1, SLC16A4, SLC38A2, SLC3A2, SLC7A11, SLC7A5, SLIRP, SMC3, SMIM15, SMNDC1,
SMYD3, SNAPC1, SNHG1, SNHG8, SNRNP25, SNRPD1, SNRPF, SNRPG, SNX3, SPAAR, SPP1, SRGAP2C, SRP19, SRP68, SRP9, SSB, STAG2, STOML2, TARS1, TATDN1, TCEAL4, TCERG1, TDP2, THAP9-AS1, TIMMDC1,
TMBIM4, TMBIM6, TMEM106C, TMEM14A, TMEM14B, TNFRSF12A, TOMM5, TOMM6, TOP2A, TPD52L1, TRIB3, TRIM16, TRMT112, TRNP1, TSPAN1, TUFT1, TWF1, TXNDC12, TXNDC17, TXNL4A, TXNRD1, UFC1, UGDH, UGT1A10, UGT1A8,
UQCRC2, UQCRFS1, USP1, USP14, VBP1, VDAC1, VDAC2, WDR45B, XPOT, YME1L1, YWHAE, YWHAG, ZCRB1, ZFAS1, ZNF542P, ZNG1A, ZNHIT3

Gene list: Vincristine 5978 human GSE7556 sample 3092
Study: GSE7556
